Organism: Homo sapiens
Source: Harmonizome dataset LINCS L1000 CMAP CRISPR Knockout Consensus Signatures
Set type: gene perturbation
Association: gene-gene associations by differential expression of gene A following perturbation of gene B
Measurement: gene expression by L1000 assay

Increased expression (250):
IFI27, PEG3, TM4SF1, ALDH7A1, SLPI, ABLIM1, CXCL8, S100A8, SAT1, ATF3, F2RL1, DEFB1, S100A9, GPRC5A, KRT14, TPM4, KLK10, VAMP8, HOPX, RNASET2, S100A2, RBM34, ISG20, IFIT1, BAMBI,
KLF6, XIC, S100A7, KLK6, PI3, MAFB, CRYAB, S100P, ANXA1, LAMP3, ENC1, ISG15, IFITM1, TNFAIP3, ACTA2, SLC39A8, AK4, NEBL, AREG, ASS1, IFI44L, SLC31A2, ARHGEF3, TACSTD2, HMOX1,
TXN, LAMC2, PIGP, HSPA2, DHRS2, CLDN10, PMAIP1, CLTB, STEAP1, S100A14, BCL3, RELB, CCK, ANXA3, EMP1, SERPINB5, HOMER1, OXA1L, CLDN8, S100A10, TNFAIP6, FABP5, CLIC5, TAGLN2, KRT17,
CSTA, KYNU, EDN3, KLF4, SPRR3, HTRA1, FABP7, CCL20, HSPA1A, FAM107A, MLF1, AQP3, ARID4A, TSPAN1, CYP4B1, IFI6, IL32, BCAS1, REEP5, SNHG32, ATP6V1G1, ZYX, RAB11FIP1, ITM2A, SAMD9,
CDKN1A, OAS1, KLK7, KRT23, BAALC, SLC1A1, MRPL18, YIPF5, OAS2, LMO2, RGS10, GOLT1B, DOK5, FRMD4B, RPL26L1, AZIN1, SERPINB2, GBP2, CHI3L2, IFIT3, MRPS16, RGCC, EFNA1, ITM2C, TRIM29,
KRT6A, PRPF4, UQCRH, MAFF, EVI2A, CASP7, HSPD1, SH3BGR, PTHLH, IL1RN, IFI44, BEX4, DNAJB9, PLK2, NPM1, BTG3, KRT5, ZMAT3, INHBA, GCH1, IFNGR1, CSTB, PLAUR, TMEM100, GRAMD2B,
SP110, ARPC5, CGRRF1, IFIH1, SERPINB1, CDC42, HIGD1A, NCALD, ZBED2, RHCG, RPP14, DKK1, SSR3, KLK5, MT1F, NAB1, AMH, ETHE1, FXYD3, POLDIP2, MEG3, AOC1, ARPC3, MALL, CD55,
ABCG2, TFRC, EIF2S3, RIPK2, CNTN1, TNNT1, OPTN, STOM, SPATS2L, RGS4, SCGB2A1, MYL12B, RAB9A, NFKBIA, CXCL2, RSAD2, SELENOT, JPT1, MRPS33, RBMS1, IER5, TSPAN8, GABARAPL1, LEPROT, ADPRM,
TRIM36, PITX3, MYBPC1, CDC42SE1, SPRR1B, ADIRF, CIAO2B, RPL36, SGK1, PNO1, TNIP1, WWC1, EIF5, MTUS1, ID4, PPA1, MMP10, HSPA8, RPP40, GSTM3, CRABP2, LY96, LYPD3, SGPP1, CTTN,
MRS2, MAST4, S100A11, AP1S1, SPINT2, DAXX, RAP1B, KLK8, PERP, SELL, UBFD1, BBLN, NMRK1, CXADR, SHTN1, WIF1, RALA, KRT16, SIK1, ATP6V1F, COLEC11, PSMA7, PLLP, LMCD1, HIGD2A

Decreased expression (248):
RPS4Y1 CDC20 TMEM158 OLFM4 BRCA1 KDM5D NIBAN1 PRDX2 JCHAIN CHAC1 KANK2 CXCL9 TGFBI PCP4 INPP5A ZBTB18 EIF1AY CPB1 CD40 TNC SMTN SLC29A1 RERE VPREB3 PMP22
SLC6A8 FASN TPSAB1 SLC38A10 PAFAH1B1 NTS TFF3 P4HB LGR5 RRAGA RCAN2 SPOCK1 AKR7A2 KCNK3 LMNB2 MYBL1 OGFOD3 ACADVL REG3A LUC7L3 COL15A1 RPA1 NID1 MLEC POU2AF1
IGFBP5 KIF18B MPRIP CCL19 TXLNA PMEL IDO1 FBLN1 HLA-DPA1 CIT ITGA7 TBC1D16 SLC37A4 RXRA GREM1 FOXM1 AKT1 SMARCA4 KAT2B ENPP2 SLIT2 LRIG1 NOTCH2 COL6A2 MEIS2
IKZF1 PFKM REG1A SRPX P4HTM HOXB2 KIF20A GRIA2 SPEN ORC1 TIMELESS LSS PRUNE2 RRS1 RBPMS ICMT HOXB6 ESPL1 PRKAR1A PCDH9 TK1 SDC3 SLTM CD320 ARNT2
SKIC2 CNN3 RTN1 ELAC2 PLCB3 PYGL ZMIZ1 MAGEA3 HNRNPR TLK2 FADS1 PRKCA ADCY1 ERBB2 CTBP2 CCNF FABP6 CFTR PAX5 AP3D1 DCT HMGB3 GTSE1 DPYD NEO1
TGFB1I1 EPHB2 HNRNPM TRMT5 KCNN2 CDK5RAP3 TUBA1A GTF3C1 LTF INTS1 FSTL1 INSIG1 LEF1 CHKB ACO1 EPHX2 LMOD1 CPA3 TBL1X SPON2 AKR7A3 DEFA6 DEFA5 SERPINE2 ACSL1
ARHGEF40 NOVA1 APOB MMP2 CROCCP2 TROAP FAM3C TM7SF2 ANKRD10 CDK2AP1 KDM1A CDC42EP3 TCF7L1 DES PRKDC ANPEP PLA1A MLPH PLCB1 REPIN1 AHSP CLASP1 FZD2 SNRNP200 CD81
NUMA1 REG1B RNF43 MCM5 TXNIP EXOC7 MTCL1 SYNM LGR4 TOB1 APMAP ATP6V0A1 GNA11 LDOC1 SLC25A4 HMGB2 EML3 NETO2 MNS1 H2AX THOC6 CPSF1 MAGED1 RAPSN TARDBP
ZCCHC24 TOP2A EDRF1 SACM1L LEPR CD8A TOP2B POLE RRBP1 KANK1 VARS1 ABCB6 CELA3A COL4A5 PLCL2 GALNT7 SUB1 BCHE MYB CHST2 NPC1 TLN1 GBE1 TTR GUSB
LRRC47 DPT EIF3B PLXND1 APOD IGHMBP2 MAN2C1 LTBP2 MICALL2 CDC25B PFN2 CKAP4 DHCR24 SUV39H1 TBCD APLP2 POLD1 ATP2A3 KIAA0930 TMX4 HNRNPA3 COL4A6 WNT5B

Set: CNIH3
cornichon family AMPA receptor auxiliary protein 3 (NCBI Entrez Gene Database, 149111)
Link: https://ncbi.nlm.nih.gov/gene/149111
